Set: CPC008 MCF7 6H-BRD-K48654774-10.0
Species: Homo sapiens
Database: Enrichr library LINCS L1000 Chem Pert
Set type: genes differentially expressed after treatment with a drug or compound
Resource: https://clue.io/

Up-regulated or higher (63):
- PPP2R5D (protein phosphatase 2 regulatory subunit B'delta)
- DPM2 (dolichyl-phosphate mannosyltransferase subunit 2, regulatory)
- KDM4B (lysine demethylase 4B)
- GULP1 (GULP PTB domain containing engulfment adaptor 1)
- ESR1 (estrogen receptor 1)
- CLDN7 (claudin 7)
- ABCA5 (ATP binding cassette subfamily A member 5)
- H2AX (H2A.X variant histone)
- TMEM109 (transmembrane protein 109)
- DHRS12 (dehydrogenase/reductase 12)
- CD3E (CD3 epsilon subunit of T-cell receptor complex)
- CCDC144A (coiled-coil domain containing 144A)
- BAIAP2 (BAR/IMD domain containing adaptor protein 2)
- CFH (complement factor H)
- MAGEB2 (MAGE family member B2)
- BCL10 (BCL10 immune signaling adaptor)
- AP2B1 (adaptor related protein complex 2 subunit beta 1)
- ATF7IP (activating transcription factor 7 interacting protein)
- PRB1 (proline rich protein BstNI subfamily 1)
- ASAP3 (ArfGAP with SH3 domain, ankyrin repeat and PH domain 3)
- AKR1C3 (aldo-keto reductase family 1 member C3)
- PRY (PTPN13 like Y-linked)
- DDX52 (DExD-box helicase 52)
- APLNR (apelin receptor)
- GNAI3 (G protein subunit alpha i3)
- ADCYAP1 (adenylate cyclase activating polypeptide 1)
- CTSZ (cathepsin Z)
- ELL (elongation factor for RNA polymerase II)
- NTRK2 (neurotrophic receptor tyrosine kinase 2)
- ARHGAP11A (Rho GTPase activating protein 11A)
- APIP (APAF1 interacting protein)
- KAT7 (lysine acetyltransferase 7)
- DCHS2 (dachsous cadherin-related 2)
- DPT (dermatopontin)
- DR1 (down-regulator of transcription 1)
- APEH (acylaminoacyl-peptide hydrolase)
- KIF3B (kinesin family member 3B)
- ANXA2P1 (annexin A2 pseudogene 1)
- AP3S2 (adaptor related protein complex 3 subunit sigma 2)
- DCLK1 (doublecortin like kinase 1)
- SPIDR (scaffold protein involved in DNA repair)
- NFIB (nuclear factor I B)
- RRAGA (Ras related GTP binding A)
- KHDRBS3 (KH RNA binding domain containing, signal transduction associated 3)
- EEF2 (eukaryotic translation elongation factor 2)
- MTCL1 (microtubule crosslinking factor 1)
- MELK (maternal embryonic leucine zipper kinase)
- ERC2-IT1 (ERC2 intronic transcript 1)
- ADAR (adenosine deaminase RNA specific)
- PLS1 (plastin 1)
- LINC00574 (long independently transcribed non-coding RNA 574)
- ATP6V0A1 (ATPase H+ transporting V0 subunit a1)
- ABCG1 (ATP binding cassette subfamily G member 1)
- ANXA2P2 (annexin A2 pseudogene 2)
- RNPS1 (RNA binding protein with serine rich domain 1)
- CD44 (CD44 molecule (IN blood group))
- AHCYL2 (adenosylhomocysteinase like 2)
- DOCK2 (dedicator of cytokinesis 2)
- GNA11 (G protein subunit alpha 11)
- CCNA2 (cyclin A2)
- ALDH18A1 (aldehyde dehydrogenase 18 family member A1)
- NR3C2 (nuclear receptor subfamily 3 group C member 2)
- BIRC3 (baculoviral IAP repeat containing 3)

Down-regulated or lower (45):
- ASCL1 (achaete-scute family bHLH transcription factor 1)
- ASGR1 (asialoglycoprotein receptor 1)
- ATG9A (autophagy related 9A)
- CALM1 (calmodulin 1)
- CCNC (cyclin C)
- CD47 (CD47 molecule)
- CDK10 (cyclin dependent kinase 10)
- CEP104 (centrosomal protein 104)
- CEP57 (centrosomal protein 57)
- CHML (CHM like Rab escort protein)
- CREB3L1 (cAMP responsive element binding protein 3 like 1)
- DHX29 (DExH-box helicase 29)
- DUT (deoxyuridine triphosphatase)
- ECEL1 (endothelin converting enzyme like 1)
- FKBP4 (FKBP prolyl isomerase 4)
- G6PC2 (glucose-6-phosphatase catalytic subunit 2)
- GH1 (growth hormone 1)
- HNF4A (hepatocyte nuclear factor 4 alpha)
- HNRNPF (heterogeneous nuclear ribonucleoprotein F)
- HS3ST1 (heparan sulfate-glucosamine 3-sulfotransferase 1)
- IFNA2 (interferon alpha 2)
- IFT81 (intraflagellar transport 81)
- IL12A (interleukin 12A)
- KCND3 (potassium voltage-gated channel subfamily D member 3)
- KCNJ12 (potassium inwardly rectifying channel subfamily J member 12)
- KIF14 (kinesin family member 14)
- LOC100170939
- METTL4 (methyltransferase 4, N6-adenosine)
- NMT1 (N-myristoyltransferase 1)
- NOC2L (NOC2 like nucleolar associated transcriptional repressor)
- NOX4 (NADPH oxidase 4)
- NUDT7 (nudix hydrolase 7)
- NUSAP1 (nucleolar and spindle associated protein 1)
- PDE4DIP (phosphodiesterase 4D interacting protein)
- QTGAL (queuosine-tRNA galactosyltransferase)
- RAB5A (RAB5A, member RAS oncogene family)
- RFX5 (regulatory factor X5)
- RPAP1 (RNA polymerase II associated protein 1)
- SESN1 (sestrin 1)
- SMAD3 (SMAD family member 3)
- STMN1 (stathmin 1)
- ZNF287 (zinc finger protein 287)
- ZNF79 (zinc finger protein 79)
- ZNHIT6 (zinc finger HIT-type containing 6)
- ZXDC (ZXD family zinc finger C)
